Silenced gene: STEAP2
Species: Homo sapiens
Database: CM4AI KOLF21J CRISPRi Gene Perturbation Atlas, Harmonizome

Up-regulated genes (244):
FOLR1, BRCC3, ANGEL2, DBNDD1, RINT1, PCDHGA9, H2BK1, SH2D6, CIMAP1D, SERPINB2, DOCK5, PABPC1L2B, SP6, C11orf91, FOXE3, PSKH2, LRRC14B, UBFD1, DNASE1L2, ASB6, HBA2, DMBT1, TRIM77, P2RY13, CD79A,
GYS2, F5, DAPP1, LY6H, SMIM41, FOSB, ABCC3, C1QL2, KCNH3, STK32C, PRRX1, FIBIN, CCDC121, C6orf58, ADAM28, PPP1R14D, NOTO, MSTO1, SCN2B, DIO3, LAMB4, KCNA6, DEF8, PLA2G4E, KLK5,
CDCP2, TSKS, OPTC, PNLDC1, UCP1, WT1, COLEC12, SEMA4D, SLC5A1, TSPAN16, KIF7, NMBR, MRPL57, NPR1, TMPRSS13, ZAR1, HTRA4, FAM107A, TLR5, CBR4, PLEKHS1, RTL5, SDR16C5, CD52, NEUROD4,
SLC39A12, ATP2A1, LOC124909439, MPPED1, AAK1, OR52E4, FAAH, ASPA, IRGM, KLHL35, NLRC3, PAX6, APOA1, FIG4, VSIR, OCM, BEAN1, TLR7, ALOX12, MGAM2, DRD2, RGSL1, POTEF, MARCOL, IFIT1B,
ZC3H13, TMEM179, C1orf146, ZFYVE1, STAT5B, TNS2, CA9, PPEF2, FXR2, DOK7, GRAMD4, CD8B, CEACAM20, ERFL, ANGPTL5, LURAP1L, AKAP10, ITGB7, RCOR2, ANO3, BHLHE40, SLC7A9, RHOJ, SPX, CPB1,
UNC45B, SEMA3G, SPINK9, SUGT1, H3-5, CTSF, SURF1, MYO1A, GPR87, OTOF, NFILZ, HSD17B7, B4GAT1, BUD13, LCNL1, TNFRSF14, PPP1R1C, AQP10, SLC38A5, FYB1, CBY2, BTLA, GZMM, KPNA7, IL37,
KCNA2, HPR, WASHC4, GLIPR1L2, GLYATL2, GNG13, BLTP3B, DDX4, VSX2, FOXC1, GMFG, ITPKA, COLGALT2, PTPN20, PRRT4, HEPACAM, HLA-G, FDXACB1, FBXO22, GOLGA6B, NOP16, SPOCK2, HCLS1, MLPH, C2CD4D,
PKDREJ, SYCE3, EGR3, BIN2, KLHL41, CFAP119, PHYH, RUNX3, CXCR5, IFFO1, EPB41L5, U2AF2, ISL1, POF1B, XYLB, CCDC82, RSPH1, SPATA22, BCOR, MSI2, SLITRK6, NHSL3, FZD1, TDRD10, REP15,
H1-2, DAO, PLBD2, WFDC13, ANKRD39, ARID4A, USP22, KLHDC1, MAB21L1, MB, SYAP1, OR10A4, TEX54, SLC2A5, PXT1, CRHR1, TNFSF4, CRYAA, BOD1L2, LAMP3, WDR11, LRTM3, GRPEL2, HMOX1, FXYD4,
HRG, MUCL3, B3GNT3, ZSCAN5B, NEURL3, HAPSTR1, CLK4, GPRC5A, SPHKAP, COPZ2, MOS, AMPD1, PLA2G4D, PPIG, NDP, IL19, COX7B2, CLDN23, CYS1
